Organism: Homo sapiens
Source: Harmonizome dataset NIBR DRUG-seq U2OS MoA Box Gene Expression Profiles
Set type: drug perturbation
Association: gene-drug perturbation associations by differential expression of gene following drug perturbation
Measurement: gene expression by RNA-seq

Increased expression (1):
- GNAS (GNAS complex locus)

Gene set: BD-59-MG06_0.01uM
Dose=0.01uM, Resiquimod, TLR8 Receptor Agonists;Interferon Inducers;TNF-alpha Production Inducers;TLR7 Receptor Agonists targeting TLR7, TLR8 (Novartis, 159603)
Link: https://pubchem.ncbi.nlm.nih.gov/compound/159603
